NU7441
Homo sapiens, Enrichr library Proteomics Drug Atlas 2023

Set type: proteins whose abundance changes after treatment with a compound
Resource: https://www.nature.com/articles/s41587-022-01539-0

Up-regulated or higher (145):
FGF19, PCMTD1, CHST12, MAN1A1, VWA5A, RTN2, KDELR2, IL13RA1, ATG2A, MAP2, DHRSX, ACSF2, ZER1, TSPAN15, F5, MT1X, GLCE, PTPRA, RETREG1, FYN, ZKSCAN3, TMT1A, NBR1, LAMA5, ABHD3,
APP, TMEM59, ALDH3B1, HS6ST1, NEBL, ZC3H6, L1CAM, OSGIN1, H6PD, MYH7B, CALCOCO1, PLD3, LRP10, SQSTM1, CALCOCO2, ZFYVE1, TAX1BP1, FDFT1, CASTOR2, P2RX4, ULK1, TST, SPPL2B, MLLT3, IFNGR1,
PBXIP1, FRMD6, TMEM135, SERPINI1, UNKL, AHNAK2, ATP6V0A1, MAP1LC3B2, AAMDC, NEO1, LSS, TRIM2, IRS2, TNFRSF10D, PSAP, PTPRS, SERINC3, CTSB, BAIAP3, ADCK5, NDFIP1, CYP2U1, TTC3, ZNF397, TNFRSF1A,
LPIN1, HIPK1, GRN, DGCR2, DAAM1, TSPAN3, HGFAC, ACVR1B, RB1CC1, NCOA4, MFGE8, SLFN5, MSRB2, PDCD4, TPRG1L, VGF, LAPTM4A, ZSWIM8, TPPP, DENND3, FZD2, TOM1L2, IRF9, PRAF2, ITM2C,
KDELR1, TJP3, H1-0, SEMA3C, TM7SF2, TBC1D16, F2R, TMBIM6, TGFBR1, GRB7, LRP11, KCTD21, CSNK1G3, GLG1, ITM2B, C7, MT1E, RNF130, ZG16B, GINM1, CNNM3, OPTN, MROH1, NEB, NDFIP2,
APLP2, LAMB2, COL14A1, FBXL20, CDKN1B, PCMTD2, CRAT, F13A1, PGPEP1, DHRS2, TTYH3, TBC1D17, HECA, SPINT2, NHS, IFITM3, GABARAPL2, APOE, MT2A, GABARAPL1

Down-regulated or lower (147):
AAGAB ACBD6 AEBP2 AEN AK6 AMD1 ANKRD39 ANO1 ARHGAP11A ARHGAP8 ATXN2 BUB1B CASP4 CCDC91 CCNA1 CDC123 CDC20 CDC34 CDC6 CDCA5 CDCA7 CENPF CFAP97 COA4 CPA4
CRYBG2 CSDE1 CUEDC2 DDIT4 DDX5 DES DESI1 DONSON DUSP5 ECT2 EEF2KMT EIF1AD EPHA2 EREG ERRFI1 ESCO2 F3 FAM86B2 FOSL1 FOXM1 GALNT5 GJB3 GPAT2 GPN3 H3C1
HGH1 HMMR HSBP1 INCENP IPPK IRX4 ITGA5 JUNB KIF18B KITLG KLF16 KLF5 KLK6 KRTCAP3 LARP4 LRFN1 LRP8 MAGEA2 MAGEF1 MCM10 MCPH1 METTL6 MMACHC MTRR MYC
MYH15 NAV3 NKIRAS1 NR1D2 NR2C1 NUFIP1 OBI1 ODC1 PABPC1 PDSS1 PIP5K1A PLAAT3 PLCL2 PLD6 PLK2 PODXL POLH PPRC1 PRELID1 PROCR PROM1 PVR PYROXD1 RBBP8 RCHY1
RND3 RRN3 RTN4RL2 SASS6 SCNM1 SEMA7A SESN2 SEZ6L2 SGO1 SHQ1 SIRPA SOCS6 STC2 SUV39H1 SYTL3 TACSTD2 TENT5A TET2 TFDP1 TFR2 TFRC TLE5 TNS4 TPX2 TRIB1
TRIB3 TRIM14 TRIM15 TRMT112 TROAP TTF2 TUT1 UBE2C UCK1 UCK2 VSIR WDR76 WNT10B YRDC ZBED2 ZBTB24 ZGRF1 ZNF296 ZNF692 ZNHIT3 ZRANB1 ZUP1
